Organism: Homo sapiens
Source: Enrichr library RNAseq Automatic GEO Signatures Human
Set type: genes differentially expressed between conditions of a GEO RNA-seq study

Up-regulated or higher (250):
TMEM59L, PROSER1, PRMT2IP, ATAD5, CHAC1, NOVA2, BRSK2, CCDC136, COX11, TCEANC2, XBP1, CCNB1IP1, LMBR1L, PREB, PHKA2, FAHD2B, CXorf38, GID4, C19orf48P, PLEKHA1, PHC1, GINS2, TRMT11, PCDH9, SH3BP2,
CELSR2, DCAF16, DDX17, NSMCE4A, CEBPG, GFPT1, DNM1, ZBTB8B, BRCA1, DUSP1, MIB1, USP21, COL18A1, HES1, LSM12, NPAS1, ANKRD1, PHF8, VDAC2, AGBL5, MTHFD2, SORL1, RAB11FIP1, INPP5J, PLXND1,
MTX3, DMD, PCGF6, DIPK1B, PDCD4, DUS1L, CMTM4, DDHD1, GAB2, RP13-726E6.2, TRIM59, EDRF1, AARS1, MPP1, APBA2, PDE9A, KAT7, GADD45A, FANCA, CCDC43, FAM161A, RPS2, PDCD2, KCTD15, ARL17A,
HOMER2, NRIP3, SHMT2, BTN2A2, DBF4B, MAP7D2, POLR2J3, PROCR, MPI, PAQR5, GABARAPL1, ATF4, GORASP2, RABGGTB, MORF4L2, EIF3F, FZD4, PRKAB2, SCML2, BTAF1, GOLGA2P7, SESN2, FAM234B, ZNF397, WWC1,
ZNF652, DTNA, SASS6, MXRA7, ADGRA2, RPA2, KLHL23, SALL2, MNX1, STAT5B, PHGDH, LINC02693, PYCR1, JUN, ACP6, CSNK1E, TTN, BPTF, PATJ, CENPU, DHRS7, SMO, DEAF1, PREX1, DBNDD1,
RNPS1, THOC3, HINT3, ARHGAP19, RAD51AP1, HDIP1, ASPNAT, CNTFR, RRP7BP, PAK1, FLNC, KCNC4, NSUN5, SHTN1, ZGRF1, BAIAP2L1, OTUD3, EXO1, ZNF385C, PHF10, DENND11, STX18, PEX19, E2F2, AAMP,
ISL2, RNF138, GTPBP3, USP28, LSM11, ITPR3, ARID3B, PCTP, CDK16, BTNL9, SNX27, PCDH10, NGEF, GTPBP1, NEDD4L, ISOC1, PSMC3IP, SH3BGRL2, DDR2, GAA, PEF1, JUP, SMARCA2, CENPV, ATF3,
SOX4, FHL1, CHTF18, CDC45, BST2, ACSS1, HMGB3, DDX11, CSRP2, TAF1D, DPF2, SLC25A19, EME1, HSPA4L, LTA4H, YDJC, ZNF346, PDLIM1, CFDP1, RNF169, SLC29A2, CLMN, SEPTIN6, RPS6KA2, HDAC5,
ZC3H8, CARMIL2, CDT1, WDR45B, SC5D, GAN, NID1, PAN2, SEMA6B, KLHL11, UNK, GABRE, CDCA7, ONECUT2, TUB, ADAM11, SLC7A5, WDR59, CCT7, CREB5, ZNF768, NHERF2, ZNF589, DGCR5, CROCC,
HLA-B, CTH, LMX1B, HIP1R, SAMD5, ILF2, LOC102724594, GGA3, EZH1, SFXN1, SRP68, ATP1A3, TES, ASNS, TOP3B, DNAJC7, CRYBB2P1, PLCXD1, TTC7B, SBK1, SLC37A4, RASA4, DENR, LINC02210, GALNT16

Down-regulated or lower (250):
ID1, SPOCK1, MYO1E, SEMA3F, CHRDL1, PLOD1, FAM20C, ICAM1, KANK1, DSTN, EHD2, STC1, TRPS1, HTRA1, MMP2, PON2, SERPINH1, TAPBP, PAK2, TUBB3, ADAM12, MATN2, ATP1B3, THBS1, NDST1,
NABP1, LGALS3, SERPINE2, SYDE1, CHST3, PLOD3, CAVIN1, UGCG, SDF4, EPHA2, ZNFX1, SHC1, WWTR1, ATG7, FBXO32, VCP, KANK2, CAPN2, CLMP, PKM, FSTL1, ELOVL5, MEGF6, NR2F2, GNAI2,
PRICKLE2, SDC4, ITGB1, COLGALT1, ANXA5, ALPK2, MTCL2, CCDC80, ERRFI1, SIM1, ERBIN, RGMB, SLC2A4RG, CD44, NAMPT, DNAJB4, STK17A, APLP1, CDCP1, TKT, NFIX, KCNMA1, NFIB, CAV2, COL6A2,
STAT3, MMP14, ATOSB, RAB27B, ANTXR2, IQGAP1, TGM2, COL4A5, DAB2, DTX3L, IGFBP3, MYBL1, CYP1B1, BCL9L, LOXL2, OXTR, DCBLD2, PAM, LMF2, IL1R1, IER5L, CUL4A, B4GALT1, HPS3, PTPRG,
ACTB, HEG1, PLK2, CA12, CTSL, ADAM9, SLC16A3, PHLDB2, TNS3, ANKRD28, ACACA, CSPG4, FBN1, TNRC18, NFKBIZ, TIPARP, FAM89B, LAMP1, FBLN2, AHCTF1, TM4SF1, GALNT2, MYO10, LMNA, GJA1,
ETS2, TENT5A, SEMA4B, EHBP1L1, PMP22, MYOF, UBE2H, CTSA, CRIM1, NUCB1, IGFN1, MYO1C, PLEKHA2, STMN3, FGF2, LAMB2, TPM2, PHLDA1, ITGA3, BCAR1, SREBF1, ZNF217, ASAP1, AHR, CDH3,
RUNX1, COL5A1, HERC4, GALNT10, TGFBI, CSF1, EMP1, FGF5, LAMA5, FADS2, CDKN1B, NLRP1, ANLN, ADAMTS2, TCIRG1, GAS1, TRAM2, NRP1, TXNRD1, DAG1, ACTN1, ATP2B4, AR, SUN2, NIBAN1,
DOCK5, LRFN4, TFRC, SLC4A7, ITGB4, PDLIM5, KIRREL1, ACTN4, P3H2, GBE1, EPAS1, PRUNE2, SOD2, NIBAN2, MVP, ZNF532, MFAP2, CAV1, SUN1, GBA1, PRKCA, ASPM, KIF13A, LOX, SACK1D,
ETS1, JADE2, LAMC1, OLFML2A, AMOTL2, CD109, ASXL1, DPYSL2, NR3C1, FER1L4, PRNP, AHNAK2, GNS, CALR, ANTXR1, AHNAK, RNF145, LTBP3, CTSB, SPARC, SNED1, COL3A1, SLC25A37, TMEM43, SFRP1,
TGFBR2, TBC1D2, OSMR, NAV2, ITGA6, COL12A1, PIK3R3, LGALS1, MBNL1, ADAMTS15, SLC39A14, EGFR, MMP16, SCD, CDKN2C, PLEC, PXDN, CAMK4, ERAP1, ANXA2, CD24, SPON2, ANPEP, ANXA1, ALCAM

Gene set: Sirt1-Centered Circuitry Stemness Metastasis GSE112365 1
Study: GSE112365
